Gene list: AE-07-IZ32_0.1uM
Species: Homo sapiens
Database: Harmonizome dataset NIBR DRUG-seq U2OS MoA Box Gene Expression Profiles
Description: Dose=0.1uM, 7-[3,5-difluoro-4-(morpholin-4-ylmethyl)phenyl]-N-[6-[(3S,5R)-3,5-dimethylpiperazin-1-yl]pyridin-3-yl]pyrrolo[2,3-d]pyrimidin-2-amine targeting JAK2 (Novartis, 57820201)
Link: https://pubchem.ncbi.nlm.nih.gov/compound/57820201
Set type: drug perturbation
Association: gene-drug perturbation associations by differential expression of gene following drug perturbation
Measurement: gene expression by RNA-seq

Increased expression (12):
- COX8A (cytochrome c oxidase subunit 8A)
- NDUFA11 (NADH:ubiquinone oxidoreductase subunit A11)
- EIF5AL1 (eukaryotic translation initiation factor 5A like 1)
- TRAP1 (TNF receptor associated protein 1)
- TNNI3 (troponin I3, cardiac type)
- RPL35 (ribosomal protein L35)
- S100A6 (S100 calcium binding protein A6)
- CPNE2 (copine 2)
- DPM3 (dolichyl-phosphate mannosyltransferase subunit 3, regulatory)
- FAU (FAU ubiquitin like and ribosomal protein S30 fusion)
- C19orf33 (chromosome 19 open reading frame 33)
- PPDPF (pancreatic progenitor cell differentiation and proliferation factor)

Decreased expression (17):
CYTH1, NFKBIA, ITFG2, MAGED1, ERH, TMEM259, CRADD, COMMD6, JPT1, PHYKPL, DHX9, CA12, NME1-NME2, CTSL, ECHDC1, COL6A1, DHX16
